# Dt Pum2 Rtta3 Ctr GSE125539 1

Organism: Mus musculus
Source: Enrichr library RNAseq Automatic GEO Signatures Mouse
Set type: genes differentially expressed between conditions of a GEO RNA-seq study

Up-regulated or higher (250):
a, AC125149.1, AC125149.3, AC125149.4, AC133103.1, AC133103.7, AC168977.1, Ahcyl, Akap19, Als2, Arid3a, Ark2c, Ass1, Atcay, Atf5, Atp5mc1, Atp6v0d2, Atxn1, B2m, B3gnt3, B4galt1, BC064078, Bcl2l15, Best1, Bhlha15,
Bhlhe41, Btnl7-ps, Ca5b, Cacna1s, Cacng6, Casp3, Ccr8, Cd80, Cfb, Cfi, Cib2, Cldnd1, Clec2g, Clec7a, Ccr4, Cnpy2, Col15a1, Col1a1, Cpeb2, Creg2, Creld2, Cst7, Ctdsp2-ps, Ctla4, Cubn,
Cx3cr1, Cxcl9, Cxcr3, Cysltr2, Derl3, Desi1, Dnm3, Edem1, Edem2, Eea1, Efcab3, Egr2, Ephb2, Ercc6l2, Erv3, Etv4, Fah, Fam72a, Faxc, Fbxw8, Fhip1a, Flrt3, Foxp3, Gapdh, Gbp10,
Gbp2, Gbp6, Gbp7, Rgs16, Gemin8, Gfi1, Glipr1, Gm12185, Gm12250, Gm16044, Gm17828, Gm18342, GM20388, Gm2619, Gm2663, Gm5541, Gm5970, Gm7281, Gm7592, Gm7609, Gm8750, Gm9821, Gmds, Gmppb, Gnaz,
Gng3, Golt1b, Got2, Gpm6b, Gprin2, Grik5, Gvin-ps2, Gvin-ps4, Gvin1, Gvin2, Hpse, Hsf2bp, Ifi211, Ifng, Igf1r, Ighg2b, Ighv14-3, Igkc, Igkv12-44, Igkv13-85, Igtp, Iigp1, Ikzf2, Il10, Il12rb1,
Il18bp, Il21, Il2ra, Il9r, Impa2, Irgm1, Irgm2, Itgb1, Itgb8, Itih3, Jak3, Kars1, Kcnd1, Kcne4, Kdelr2, Kif5c, Klk1b9, Klk2-ps, Lag3, Lrp8, Ly6a, Ly6i, Lyz1, Lyz2, Map6,
Masp1, Mfsd2a, Mpg, mt-Co2, Mydgf, Nans, Ndufc2, Nlrc5, Npas4, Nploc4, Nrp1, Nucb1, Ormdl2, Penk, Pex11a, Pik3r6, Plagl2, Plau, Plcd3, Plpp5, Plscr1, Ppa1, Prdx4, Prkca, Prkcsh,
Prmt2ip, Psma4, Ptgs2, Ptpn11, Rab27a, Rab39b, Rap1a, Rexo2, Rfc2, Rhbdf1, Rln3, Rmi2, Rtkn2, Rttn, Rxfp3, Sapcd2, Serpina3f, Serpina3g, Serpina3n, Spp1, Slc22a15, Slc25a13, Slc29a3, Slc66a3, Slc7a11,
Smim3, Smpdl3b, Snrnp25, Sp140, Sp140l2, Spcs2, Spon1, Src, Ssbp2, Sspn, Ssr2, Ssr4, Stat1, Stx11, Syn3, Syt11, Tex30, Tg, Tgtp1, Tgtp2, Tiam1, Tigit, Timd2, Tjp2, Tlcd2,
Tmem154, Tmprss11e, Tmprss3, Tnfrsf4, Tnfrsf9, Tnfsf10, Tnfsf15, Tpi1, Trabd2b, Tram2, Trim72, Trp73, Ttc39b, Ttc39c, Twsg1, Ube2j1, Vat1l, Vps54, Vwc2, Wnt3, Zbp1, Zbtb32, Zfp612, Zfp9, Zfp991

Down-regulated or lower (250):
Wscd1 Sdc2 Cyp4f37 Nxph3 Apod Epha3 Gm5511 Grem2 Cd207 Col19a1 Cd163 Gal3st2b Gpr17 Gm14410 AF529169 Spock3 Samd9l Cd55 Lamb3 Khdc1c Cd209d Ncr1 Sh3bgr Fcna Tgfb2
Prame62 Slc35f1 Pxdc1 Dsg1a Tmem108 Kcna6 Cxcl12 Hcrtr2 Xkrx Gp2 Camk2n1 Snap91 Klra13-ps Mef2c Adam22 Gpr174 Rgma Galnt14 Pgap1 Sox4 Gad1 Adgre4 Ralgps2 Klre1 Klra7
Cpne4 Ifi208 Pecam1 Ampd1 Bcl11a Klra14-ps Zfp619 Fhod1 Ptgfr Camk4 C130074G19Rik Rflnb Slc6a1 Armh4 Wnt10a Ifitm10 Ifi209 Cr2 Angpt2 Pygm Stap1 Scart1 Chst10 Prag1 Gm28437
Kcnb1 Klri2 Siglech Btc Gnao1 Nedd9 Jag1 Zfp36l2 Depp1 Phactr3 Bmp2 Usp53 Adh6b Cpe Mpzl1 Klf7 Klra1 Errfi1 Kmo Id4 Klrb1a Adamts14 Kcnd3 Marcks Klra3
Cd55b Akr1b7 Ryr2 Edaradd Sytl2 Kcnk3 Adh1 P2ry10b Thbd Ddx25 Tent5a Eya2 Cxxc4 Klrb1c Tctn1 Khdc1a Rftn2 Klra9 Efnb2 Akr1c18 Samd3 Ccdc180 Mcam Dgkb Gzma
Krt7 Scd1 Tm4sf1 Utp14b Trim34a Gm18752 Rasl11b Rcan2 Aspn Krt20 Rapgef4 Heatr9 Klra5 Actg2 Golm2 Tcf21 Odaph Fcer2a Rnf144a Abca8b Ryr3 Zfp970 D6Ertd527e Adamts5 Pid1
Khdc1b Slc25a23 Serpinb7 Gabrq AC152063.15 Prelp Gm8180 Ugcg Rimklb Adgre1 Zfp608 Chrdl1 Tnnt2 Csrp2 Brwd1 Baiap2l1 Add3 Jam2 Rbm24 Ndrg2 Rgs7bp Shisa2 Pcolce2 Dmrta1 Atp1b1
Lratd2 Gm5127 Rpl14-ps1 Adgrl3 Vstm4 Cyp21a1 Ccn3 Nes Calcrl Ubap1l Slc4a11 Cnn1 Palmd Klra8 Rasgrp1 Gpr137c Gdf10 Nexn BC094916 Cbln1 Mamld1 Col17a1 Casq2 Rgs6 Pex5l
Cbr2 Clec18a Rps6ka5 Gm6882 Pgm5 Fam180a Cma1 Mybpc1 Ptprt Klra10 Syndig1l Rorc Ecm2 Ifi213 Aqp3 Mmrn2 Cdh13 Susd1 Rasl12 Fchsd2 Fez1 Scn3a Klra6 Spns2 Abca8a
Trdc Sybu P3h2 Fli1 Pira13 Nme9 Postn Pxk Teddm3 Ifi206 Klra4 Sv2b Epha1 Dkk2 Fndc7 Prss23 Mcf2 Scn8a Tut4 Nrxn1 Trf Trim30b Lifr Ntm Gpat3

Study: GSE125539
